# DCUN1D1

Organism: Homo sapiens
Source: Harmonizome dataset LINCS L1000 CMAP CRISPR Knockout Consensus Signatures
Set type: gene perturbation
Association: gene-gene associations by differential expression of gene A following perturbation of gene B
Measurement: gene expression by L1000 assay

DCN1, defective in cullin neddylation 1, domain containing 1.  (NCBI Entrez Gene Database, 54165)

Increased expression (250):
PRDX2, FGFR3, DNAJA3, RPA3, HBB, TMT1A, FIS1, SELENOP, DCXR, IGFBP5, FBXO11, HADHA, IMPA2, ARID4A, LRRC17, LYZ, ADH5, NPY1R, COX7B, AKAP7, CXCL12, RRS1, LSM5, SLC37A4, POLE2,
EIF1AY, CCNF, CFI, DIRAS3, TFF3, ID4, HILPDA, PPA2, THYN1, DCPH1, AKR7A2, SORL1, CPVL, KRCC1, BEX1, ERLIN2, GGH, TIMM8B, BIRC5, NDUFB6, TXNDC9, MYBL1, ADIRF, RMI1, CDCA4,
SNRNP25, OIP5, IGFBP2, RPS26, COPS4, TMEM50B, CASP2, ACAT2, DNASE1L3, TMEM38B, COXFA4, PBX1, C1orf54, CKS2, RCN2, TYROBP, JCHAIN, LDB2, PLPBP, DCK, RPS5, NDUFA3, SERPINE2, SKIC8, TRAPPC2L,
NTS, RPS4Y1, CST3, LRIG1, ADI1, FAM162A, NANOG, CLU, HMGB3, TMSB15A, IFITM1, TPGS2, NRGN, RPL36, ASH2L, CHI3L1, EMP2, CASP1, UQCR11, HOPX, NUSAP1, TSPAN7, LST1, GLB1, OLFM4,
TSPAN6, SRGN, NRN1, NCAPD3, B3GNT1, NMU, MS4A3, ITGAE, MED28, SIRT3, ASF1A, NDUFA7, ALCAM, ALPL, ADO, PAK1, DHCR24, C4BPA, TRMT5, SPTSSA, LSM1, PPIH, FABP1, PAM16, NHERF1,
LCMT2, MAGT1, MAD2L1, NSL1, ELOVL6, ATF1, ZBTB18, RBX1, LSM6, SNRPD2, LSM2, SLC15A2, DHCR7, COMMD10, CCNA2, POLR2L, HPF1, PCYOX1L, NDUFC1, COQ2, ATRAID, SERPINA1, BRCA1, COMMD8, CHEK2,
ATP5PD, LY86, ALG8, MRPS33, SPC25, LBR, CRIP2, UXT, TMEM106B, KIF18B, PFDN5, SNRPG, ELOB, PTTG1, SLC2A4RG, L1TD1, GCA, ARL6IP1, RPRD1A, GINS2, GNG10, RBBP4, DLGAP5, SEPHS1, MRPL17,
LAPTM4B, IFITM2, SIVA1, RPL26L1, ID1, MRPL57, NEIL3, LMNB1, HSBP1, HELLS, LMO2, CDKN1B, DLK1, NUDT2, CYB5A, CPA3, NUDT21, FOXM1, ABHD18, PLK1, FBXO5, LSM3, COX7A2, SAP30, VBP1,
COX5B, NUP37, MDFIC, LAGE3, NEK2, MAT2B, ACYP2, KIF20A, BAMBI, HMGB2, ATP5ME, CDH2, EAPP, INSIG1, RPP30, NDUFB1, VCAM1, CAPZA2, THOC7, SLC25A15, CENPX, EIF4E, ARL3, NELL1, C1orf174,
HINT1, KCNE4, UBE2V2, GPI, NUDT6, HAT1, MRPL11, CHMP6, RPL35, RBBP8, APIP, RIDA, ATP5MC2, LEPR, TSNAX, MSMO1, LIPT1, CETN3, PDIA3, TECR, APOA1, GSTO1, SKP1, CDK1, CTNNAL1

Decreased expression (248):
KRT7, KRT14, MX1, APOD, CDKN1A, KYNU, HMOX1, CCN2, HSPB1, MVP, CXCL1, HSPA1A, QPCT, ATF3, AZGP1, RELB, TFPI2, SIK1, AKAP12, LAMB1, XIC, KLF6, GADD45A, CXCL5, PIP,
INHBA, IFI27, LAMC2, PARP12, HS2ST1, CXCL8, IRS2, AHNAK2, CYP1B1, ISG20, ACSL1, LAMB3, MGLL, CRYAB, DNAJB2, TGFBI, MAP7, STK26, EPB41L3, INAVA, MYO6, PROM1, NVL, MFAP5, KRT81,
MCM2, OSR2, DUSP10, TNFAIP3, PMP22, MYC, TNFRSF10B, PRAME, MLPH, SGK1, CTSK, EFNA1, SLC38A1, DDX3X, COL15A1, AMIGO2, JUNB, ADAMTS5, DMXL2, PFKP, YBX3, PCDH9, SERPINB2, GSDME, CCL20,
SLC2A6, PERP, RND3, TNIP1, DEGS1, INPP4B, NT5E, ASS1, TUBB2A, JAK1, LCN2, FN1, FNDC3B, SNAI2, SOD2, P4HA2, DUSP5, IGF2BP3, SYNM, OAS3, PPP1R15A, TIPARP, KLK11, NFKBIA, ALDH1A3,
L1CAM, MMP7, SRC, TUFT1, DUSP4, ATF4, SAMD4A, IGF2R, CYP24A1, MYRF, ARHGAP29, ACTG2, AHSA1, HBEGF, HSPA6, IFIH1, IFI44, GPRC5A, TXNRD1, IL6, GCNT3, NPC1, VNN1, VEGFA, IL32,
GABRP, CD14, COL9A2, TBC1D8, SPAG1, POLDIP2, EPS8L2, OAS1, PRSS23, TUBB6, TSC22D1, AGAP1, PROCR, ADA, LIMK2, PLAAT3, IER5, NBPF10, IFIT1, MICAL1, PLXNA1, TUBB2B, SPATS2L, SLC39A8, GALC,
MLXIP, CST1, TGFA, CHGB, SLC7A7, GREM1, AKAP9, MAGEA3, AKR1B1, IRF7, FAM50A, PIEZO1, ABCG1, FRMD4B, RIN2, LHFPL2, SQSTM1, SP100, TARS1, CFB, PAEP, DSP, GSDMB, CD55, CXCL10,
KLHL24, BTG1, HSPA2, FHL2, ZNF706, TM4SF1, EXT1, MYO1E, MBNL2, SLC18A1, MAP7D1, USP18, PLXNB2, SCGB2A2, NAV2, GOLGB1, JMJD1C, KLF9, DOCK9, TMC5, ISG15, DCN, MARCHF6, PTPRM, RFTN1,
SLC43A3, AIM2, HSPH1, IRS1, PLOD3, PLPP2, MYO5A, PXDC1, CXCL3, PSD3, MPDZ, SWAP70, SRPX, RBMS1, STX4, TAP1, MXRA5, RRAGC, NEAT1, AMOTL2, PDZK1IP1, TGM2, UBE2L6, PXN, DST,
OPTN, HERC6, CTSL, ANGPTL4, PIEZO2, COL16A1, GSK3B, TPCN1, PELI1, CHRNA3, RHOF, GULP1, FOSL1, BIK, TACC2, ZC3H12A, MYH9, ZDHHC11, POSTN, CCDC86, DIPK1A, ARAP2, HSPB8

Link: https://ncbi.nlm.nih.gov/gene/54165
